Set: Leukemia, Acute Megakaryocytic C0023462 mouse GSE2433 sample 95
Species: Mus musculus
Database: Enrichr library Disease Perturbations from GEO
Study: GSE2433
Set type: genes differentially expressed in disease samples or models against controls
Resource: http://www.ncbi.nlm.nih.gov/geo/

Up-regulated or higher (282):
Gm10268, Rps15, Cdkn1a, Gm10335, Pla2g4a, Rpl21, Slc25a11, Rpl13a, Itgal, 3930401B19Rik, H2-T23, Ctse, Psat1, Gm12508, Rpl22, Rps14, LOC100044627, Slc3a2, Ctla2a, Rpl17-ps10, Trib3, Rpl24, Rbm38, Il1b, Gars1,
Bnip3, Bsg, Cks2, Rbpj, Gm5805, Zfp36l1, Rpl32, Eif3i, Gas5, Ncf1, Mthfd2, Rpl15, Rpl37rt, Fcgr2b, Slc2a1, Snhg1, Rps6-ps4, Gm6402, Scd2, Rap1b, Rps15a, Vps28, Slc7a5, Polr1d, Csgalnact2,
Eef1a1, Cct2, Eef1a2, Rilpl2, Jun, Aldh18a1, Rsu1, Rps20, Rps27l, Eif4a2, Fcgr3, Sars1, Hsp90ab1, Eno1b, Prkar2b, Anp32b, Grina, Plek, Igf1r, Gapdh, Rps5, Cttn, Pstpip2, Cytip, Paics,
Rpl12, Rpl14, Phgdh, Rpl36, Dusp2, Rpl27, F13a1, C1qa, Mki67, P4ha1, Rpl23, Slc2a3, Tomm20, Rps2, Gm16409, Eif3e, Pdcd4, Ero1a, Lilrb4a, Stard10, Gata2, Eif4ebp1, Snhg8, Spns2, Ptp4a3,
Rpl5, Rps17, Uqcrh, F2r, 3000002C10Rik, Tmsb4x, Eif4b, Rpl27a, Rpl19, Rpl37a, Stfa2l1, Impdh2, Cox7a2l, Slfn4, Hmgb3, Rps9, Serpinb2, Bmp2k, Rplp0, LOC100048552, Rpl36al, Rpl36a, Srsf5, Pgam1, Rpl3, Ndufv3,
Srp14, Rab38, Mt2, H3f5, Egln3, Rpl38, Slc16a3, Emilin2, Rack1, Naca, Klhl6, Rpl11, Rpl10, Ldha, Lat, Rpl7a, Slc1a5, Rpl6, Rps6-ps2, Abcg2, Snrpb, Supt16, Rac2, Rps19, Mpl,
Atf4, Eif2s2, Gm10269, H2-K1, Rplp2, E430024C06RIK, Rpl4, Rps3a1, Ier2, Snhg6, Rps11, Ifi27l2a, Uba52, Lars1, Lbr, Nedd4, Hbb-y, Cebpb, Rpl17, Rps18, Tpi1, Cdc34, Jund, Prkg1, Rpl35a,
Tcp1, Hemgn, LOC630855, Gm12191, Serpina3g, Gm16374, Bnip3l, Zfas1, Eef1b2, Bex3, Rpl26, Ca2, Galk1, Ints6l, Pgk1, Egr1, Gpi1, 9030425L15Rik, Gm10709, Fam162a, Eef1g, Nup107, Pkm, Ifi44, Mxi1,
Nrgn, Kctd12, Copz1, Nars1, Noc4l, Sord, Rpl23a, Rps7, Ampd2, Rcc2, Ubald2, Pf4, Rps16-ps2, Rpl7, Cap1, Rps18-ps6, Eif3d, Rpl10a, Pabpc1, Cd14, LOC100503055, Prdx6, Ifitm2, Rpn1, Rpl9,
Fau, Ly6a, Rps27rt, Npm1, Ube2h, Rpl31-ps12, Aldoa, Ccnb2, Rpl13, Hacd4, Ier3, Cks1b, Rps8, Thbs1, Rps10, Mtmr9, Iars1, Rps26, Hmgn2-ps1, Rps27a, Rps21, Rpl18, Slc39a4, Smim3, Rpl8,
Asns, Snrpg, Mif, Mrpl24, Gm8225, Hpse, 2410006H16Rik, Eef2, Adgrg1, Gm6756, Cd81, Phlda3, Mt1, Psph, Cnbp, Ninj1, Rps4x, Rpl18a, Rpsa, Perp, Rpl14-ps1, Mdm2, Rpl28, Rpl34, Itga2b,
Rps23, Alox5, Rpl22l1, Selenbp1, Eif3f, Eif3k

Down-regulated or lower (318):
H19, Cotl1, Dok2, Mef2c, Atp1b3, Serpine2, Gnaz, Klf2, Cd59a, Flna, Mmrn1, Csf2rb2, Arl6ip1, Rnf19b, Tfec, Acsl5, Atp5mc3, Nucb1, Itga6, Prg2, Vcl, Max, Tubb1, Ckb, Ywhaz,
Macroh2a1, H2bc22, Tfrc, Msrb1, Arpc5, Hdc, Plac8, Tyrobp, Pnp, Smdt1, Coro1a, Tbxas1, Gsto1, Prr13, Lyz2, Myl9, Ano6, Coxfa4, Ackr1, B2m, Dnajb11, Capns1, Gvin1, Treml1, F5,
Lgalsl, Kcnk6, Atp6v0c, Emb, Ftl1, Ppib, Hexb, Igtp, Isg20, Rnf11, Esam, Cd34, Serinc1, Atp6v0e, Lgals3, Rtn3, GM3601, Mtmr14, Pxdc1, Mpo, Spcs3, Atp8a1, Degs1, H2bc4, Tceal8,
Slc22a23, Gp1bb, Hexa, Prtn3, Ehd4, Gucy1b1, Yif1b, Hmga2, Actg1, Camk1, Pttg1ip, Lamp1, Atp5pb, Ly6c1, Tmem14c, Ms4a3, Calr, Lpl, Ctss, Parvb, Prkab1, P2rx1, Erp29, Stt3b, Nlk,
Cavin2, Actr3, Tpm4, Grn, Ptma, Idh1, Oxct1, Ppif, Bzw1, Hmgn1, Tgfb1i1, Psmd6, Gabarap, Atp6ap2, Ftl2-ps, Tor1aip1, Lgals1, Zyx, Gpnmb, Vim, S100a11, Septin9, Rac1, Myl6, Inafm2,
Hsp90b1, Cyb5a, Gm6682, Lipa, Ptgs1, Igf1, F2rl3, Me1, Anxa5, Dynll1, Rgs10, Hacd1, Nme2, Prrt4, Scamp2, Clec1b, Abracl, Gramd1c, Rragc, Rexo2, AI447881, Slc6a4, Basp1, Stx11, Gypc,
S100a8, Ndufa13, Gp5, Galnt2, Ap2m1, Slc14a1, Was, Atp6v1a, Cstb, Tuba4a, Mapkapk3, Saraf, Rasa3, Fkbp1a, Rasgrp2, Tacc1, Ms4a6c, 2610528J11Rik, Lcp1, Slamf1, Nckap1, Gm6788, Pnp2, Sat1, Gga2,
Col18a1, BC100530, Nptn, Fcer1g, Mfge8, Pgd, Gpx1, Capn2, Sh2b3, Acat2, Scin, Ifi47, Selenop, Dstn, Ppbp, Cxcr4, Fhod1, Fxyd5, Tes, Serf2, Ifitm3, Myl12a, Cd5l, Cald1, Tubb3,
Arl8b, Vwf, Vps26a, Ilk, Ear12, Elovl1, Wdr1, Ccnd2, S100a9, Gas2l1, Ywhah, P2ry1, Efhd2, Psap, Sgk1, Epor, Abhd16a, Twf2, Anxa3, Hectd4, Cpa3, Tgfb1, BC031181, Lgmn, Cfl1,
Dmac1, Ebp, Cndp2, Mpeg1, Insig1, Hps4, Tmsb10, Rbpms2, Ifitm1, Alb, Acadm, Serpinb1a, Cebpa, Capza2, Dad1, Unc119, Ywhab, Anpep, Dusp3, Mid1ip1, BC035044, Rnh1, Lamp2, H1f2, Akr1a1,
Tec, Rnasek, Ube2o, Sqle, Atp6v1c1, Ctsg, BC094435, Capzb, Gm4076, Clec7a, Nsf, Gstt1, Pros1, Arpc4, Vcp, Asah1, Hbb-b1, Actn1, Cnst, Fth1, Afp, Lyz1, Rida, Ppp1ca, Dhcr24,
Arpc2, Med18, Fabp5, Washc5, Gp1ba, Scarb1, Nomo1, Tram1, Lims1, 1110059G02Rik, Gm12481, Dnaja1, Edem1, Selp, Cnn2, Gadd45g, Ostm1, Alox12, Nrros, Anxa1, Cd151, Gclm, Pfn1, Jpt1, Ctsb,
H3f3b, Cd68, Gm5526, Zfp36, Srgn, Arhgdia, Mrtfa, Timp3, Mapk6, Ctsd, Hnrnpu, Ear2, Igfbp4, Ttr, Mpp1, Tmem208, Sh3bgrl3, Prdx1
